CPC009 MCF7 24H-clopidogrel-10.0
Homo sapiens, Enrichr library LINCS L1000 Chem Pert

Set type: genes differentially expressed after treatment with a drug or compound
Resource: https://clue.io/

Up-regulated or higher (42):
- ANKRD49 (ankyrin repeat domain 49)
- APEH (acylaminoacyl-peptide hydrolase)
- APOC4 (apolipoprotein C4)
- ART3 (ADP-ribosyltransferase 3 (inactive))
- ASGR2 (asialoglycoprotein receptor 2)
- ASH1L (ASH1 like histone lysine methyltransferase)
- ASMTL (acetylserotonin O-methyltransferase like)
- ATP6V1E1 (ATPase H+ transporting V1 subunit E1)
- BTBD7 (BTB domain containing 7)
- CAPRIN1 (cell cycle associated protein 1)
- CCKBR (cholecystokinin B receptor)
- CLEC16A (C-type lectin domain containing 16A)
- COL14A1 (collagen type XIV alpha 1 chain)
- CRBN (cereblon)
- CSF1 (colony stimulating factor 1)
- DFFB (DNA fragmentation factor subunit beta)
- DKFZP434A062 (uncharacterized LOC26102)
- FGA (fibrinogen alpha chain)
- GNL3L (G protein nucleolar 3 like)
- HNRNPH2 (heterogeneous nuclear ribonucleoprotein H2)
- HTR3A (5-hydroxytryptamine receptor 3A)
- IFT122 (intraflagellar transport 122)
- IMPG1 (interphotoreceptor matrix proteoglycan 1)
- KIF17 (kinesin family member 17)
- LSM14A (LSM14A mRNA processing body assembly factor)
- MARS1 (methionyl-tRNA synthetase 1)
- MVB12B (multivesicular body subunit 12B)
- NPRL3 (NPR3 like, GATOR1 complex subunit)
- NYX (nyctalopin)
- PARM1 (prostate androgen-regulated mucin-like protein 1)
- PPP2R5B (protein phosphatase 2 regulatory subunit B'beta)
- PRPF18 (pre-mRNA processing factor 18)
- PTGES (prostaglandin E synthase)
- RAD50 (RAD50 double strand break repair protein)
- SHTN1 (shootin 1)
- SNHG20 (small nucleolar RNA host gene 20)
- SOS2 (SOS Ras/Rho guanine nucleotide exchange factor 2)
- TAFAZZIN (tafazzin, phospholipid-lysophospholipid transacylase)
- XPNPEP1 (X-prolyl aminopeptidase 1)
- ZNF33B (zinc finger protein 33B)
- ZSCAN5A (zinc finger and SCAN domain containing 5A)
- ZWINT (ZW10 interacting kinetochore protein)

Down-regulated or lower (114):
NOTCH1 F5 CCHCR1 LHCGR HDC POLB CASP2 PRKACA TICAM1 PLXNA1 ARHGEF18 CDK19 CSTF1 CEND1 CCL18 CXCR3 ATP6V0C NEU2 SEC22B ADCY9 KNOP1 BCR EDA2R AKR1C3 DHX58
CDC23 BCLAF1 A4GALT CEP83 PTMA COPS8 CAV2 IL22RA1 CIRBP GNG12 CSN2 GFI1B CREBZF ABCG4 DPM3 GADD45B NRTN KAZALD1 WIPI1 NRSN2 METRN CD7 ADSS2 TAOK2 ITGA10
ING2 KCNK15 SMYD3 TCF3 COPS7B CREB3L1 DPY19L2P2 GUF1 ABCB9 CPOX MRPS16 ETF1 UFM1 ITGB5 ATG9A ALMS1 EPB41L1 BMAL1 TMCO1 WASHC4 ALDH18A1 AFG3L2 AKAP17A CIB2 PIN1
GRM2 AGER NR4A2 TSPAN6 FMO2 POLE2 XPNPEP2 DNPH1 DDX31 ADRB2 DLG1 RFPL2 PCMT1 ITGA8 ARSD ACAT2 INVS CD207 RAI14 RAB4A DOCK6 ERBB2 RGS5 FBLN5 DHRS2
CISD1 TSEN2 NSUN6 ELP5 LSR ARID1A GAL3ST1 NOP14-AS1 CSGALNACT2 CEACAM1 FBXL15 RFX1 KIR3DL1 EYA2
